Gene list: Skeletal Muscles Mdx Mtr GSE127929 1
Species: Mus musculus
Database: Enrichr library RNAseq Automatic GEO Signatures Mouse
Study: GSE127929
Set type: genes differentially expressed between conditions of a GEO RNA-seq study

Up-regulated or higher (250):
2310022B05Rik, 9030619P08Rik, Abca1, Abr, Ache, Adamts5, Ahnak, Ahnak2, AI607873, Akr1b8, Ampd3, Angptl2, Ankrd1, Antxr2, Anxa1, Anxa4, Anxa7, Apoe, Arfgap3, Arhgef37, Arl6ip5, Armh4, Arpp19, Asl, Aspa,
Atp2a2, Atp5if1, Atp6ap2, Axl, B3galt2, Baiap2l1, Bak1, Bend6, Bnc2, Btg1, C1ra, C1s1, Calml3, Capns1, Cd276, Cd302, Cd55, Cdk14, Cdk6, Cdkn2a, Cers5, Cgref1, Chrna1, Cilp, Clec10a,
Clec3b, Clic4, Clta, Cma1, Col4a5, Col6a6, Colec12, Cpne2, Ctif, Ctsk, Cyfip2, Cyp1b1, Cyria, Cysltr1, Dapk1, Dcn, Dpt, E2f2, Ecm2, Eef1a1, Egfr, Emp1, Emp2, En1, Eno1,
Entpd2, Etv4, Exoc3l4, F830016B08Rik, Fbln7, Fmn1, Fndc3b, Fsd1l, Fst, Fzd1, Gm2147, Gm3636, Gm3667, Gm44715, Gm45015, Gm8806, Gng10, Gpr63, Gprc5b, Gpsm2, Gpx1, H2-Ab1, Haus7, Hcfc1r1, Hephl1,
Hip1, Hmcn2, Cpd, Hsd3b7, Hspa2, Iffo1, Ift122, Igdcc4, Igfbp3, Igfn1, Igsf9b, Itga7, Itgbl1, Itih5, Katnal2, Kbtbd11, Kcnk5, Kcnn3, Mpp1, Kif5a, Klf5, Krt18, Krt8, Lamp2, Lgmn,
Lin28a, Lnpep, Lpar1, Lpin3, Lrp11, Lrrk1, Lsamp, Lyz2, Maged2, Map1b, Map1lc3a, Map3k9, Mdfi, Medag, Mgat4b, Mgp, Micu2, Mmp2, Mpeg1, Ms4a4a, Mt1, Mt2, Mt3, Mustn1, Mxra8,
Mymx, Myo5a, Naprt, Nhsl3, Nmrk2, Nol3, Nox4, Npdc1, Nsmf, Nudt16, Opn1mw, Orai2, Os9, Pam, Pcdh7, Pclo, Pdgfra, Pdgfrl, Peg3, Penk, Pgk1-rs7, Pgm5, Pi4k2b, Pkhd1, Pkig,
Pkp2, Plekha5, Plekhh1, Plekho1, Plp2, Ppfibp1, Proser2, Prune2, Ptms, Qsox1, Rab27b, Rab40b, Rab4a, Rai14, Rbbp4, Rbm8a, Rbpms2, Resf1, Rgma, Rnase4, Rps4x-ps, Rrm2, Rtl3, Runx1, Runx2,
S100a13, Sbk1, Scamp5, Selenop, Septin11, Serpinb6a, Serpinb6b, Serpinf1, Serping1, Sfrp1, Sfxn3, Sh3d19, Sh3pxd2b, Shisal1, Slc44a1, Slc6a7, Slit1, Sln, Smim3, Sp1, Srgap3, Stat6, Svep1, Tbx4, Tent5a,
Thbs3, Tiam2, Timp2, Tlcd2, Tle3, Tlr4, Tlr6, Tmem176b, Tmem229b, Tmem37, Tmem43, Tmem50a, Tmem9, Tnfrsf23, Tpbg, Tsc22d4, Tspo, Ttc9, Ttll12, Uck2, Usp20, Zfp217, Zfp697, Zfpm2, Zim1

Down-regulated or lower (250):
4930453N24Rik, Aars1, Abca2, Abcc4, Abcd3, Abhd6, Acacb, Acot2, Acsl1, Adgrl1, Adi1, Adipor2, Aen, Ahcyl2, Akap1, Alad, Alpl, Ap1ar, Arfgef1, As3mt, Asb4, Asrgl1, Atad3a, Atf4, Atp6v0a2,
Barx2, BC049352, BC052040, Bdh1, Bicd2, Blcap, Brd10, Cacng7, Camsap1, Ccdc85c, Ccdc9b, Cd24a, Cd300lg, Cdv3, Celsr2, Cep68, Ces1d, Ces1e, Chmp1b2, Chrna4, Clcn4, Clpb, Cmbl, Cracd, Crim1,
Cyp4f39, Dach2, Dagla, Dcaf5, Desi2, Dgat2, Dlg1, Dmd, Dpp9, Dusp26, Dusp8, E130308A19Rik, E2f6, Ebag9, Efcab14, Efcab6, Egf, Entpd4, Hlf, Epha7, Esrrb, Exph5, Fads6, Fam120a, Fam20b,
Fbxl4, Fez2, Fgf2, Fkbp4, Foxk2, Frzb, FUT10, Fzd9, Gabrg1, Galnt1, Gfer, Gfm1, Gfm2, Gm13340, Gm5537, Golga4, Gpatch4, Gpc3, Gpcpd1, Helt, Hipk2, Hnmt, Homer1, Homer2, Hoxa13,
Hprt1, Hsd17b4, Hspd1, Ipmk, Ipo5, Itga4, Jam2, Kcmf1, Kcnb1, Kcng4, Kcnma1, Kcnn2, Kctd9, Kif21a, Kpna1, Kpna3, Kpna4, Lamc3, Lap3, Laptm4b, Lgalsl, Lgr4, Lmtk2, Lpl, Lsm12,
Lsm14a, Map3k4, Mapk10, Mapt, Mars1, Mcrip2, Mgst1, Mia3, Mllt1, Mlycd, Mpp2, Mreg, Mrgprh, Mstn, mt-Nd4l, Myh13, Naa16, Ndc1, Nedd1, Nkain1, Npr2, Nr6a1, Nt5c1a, Ntmt2, Nudt11,
Optn, Ostm1, Ostn, Oxsr1, P4ha2, Pakap, Paqr9, Parm1, Parp6, Pcnx1, Pcp4l1, Pde8a, Pdpr, Pgcka1, Pgk1, Pgm2l1, Pkdcc, Pla2g6, Pla2g7, Plbd1, Plin5, Plxna4, Ppat, Ppip5k1, Ppp1r1a,
Prkacb, Prkar2a, Qki, Rasd2, Rcan2, Retsat, Rhou, Ric1, Rnf144b, Rock2, RP23-389K5.5, Rragb, Rxrg, Satb1, Cd36, Sdhaf3, Serac1, Sfrp5, Shisa3, Slc15a5, Slc25a22, Slc38a4, Slc40a1, Slco3a1, Snph,
Snrpa1, Sorl1, Sos2, Spast, Sppl2a, Srcin1, St3gal5, Stk40, Styx-ps, Syngr1, Syt7, Tafa4, Tdrp, Tecta, Tek, Tex2, Thpo, Tiam1, Tigar, Tlcd4, Tlk1, Tmem100, Tmem150a, Tmem170b, Tmem201,
Tmem8b, Top1mt, Trappc10, Ttc28, Tuba8, Ubl3, Ubr5, Ung, Uqcc1, Usp24, Vps37a, Wnk2, Zbed4, Zbtb17, Zbtb18, Zbtb38, Zdhhc5, Zfp180, Zfp358, Zfp367, Zfp423, Zfp532, Zfp652, Zfp91, Zhx1
